Organism: Mus musculus (genes given as human orthologs)
Source: ChEA3 benchmark signatures
Content: genes that go down after a single transcription factor is knocked out, knocked down or overexpressed (GEO study)

Genes (116):
BEX2 FAM184A LRTM2 PCDHB9 IYD HAMP TMEM121B NXPH3 VIP PPP2R2B ANKRD34B PLCE1 DNAAF11 DHTKD1 HMGCLL1 TEX15 PPP1R3E UNC80 BBOF1 SNAP25 SLC16A11 NPHS2 FABP1 MYH2 ABCA5
PNLIPRP1 NAP1L5 KCNC2 MYH1 PGC ADAMTS20 ENTPD3 MYL11 SMARCA1 SLC4A5 RASSF9 PRDM8 PRKAG3 PRSS22 TNNC2 MKRN3 PGBD5 EFCAB7 PVALB SLCO5A1 ACTA1 NNAT GSTZ1 UNC5D WNT10B
ADIPOQ AMY1A FGFBP1 ZFP57 CCDC3 SLC35F3 RBM46 SERPINA7 FMO3 FOXA2 MYL1 ZMAT4 APELA RCAN2 IGFBP2 TMEM59L WNK3 CBLIF SLC5A8 GLMN GRP RGS17 TAFA1 GREM2 TMIGD1
PCDH17 SULT1D1P MYO16 CCKAR LRRN3 WIF1 KRTAP17-1 CTH CLDN8 SSTR2 ASGR1 CTHRC1 PLEKHG4 ACE2 SLC35D3 PPP1R1A GSTA3 SLC17A2 MYOT GDPD3 ARHGAP20 AGTR2 FTX MACC1 ACOXL
CRLF1 YTHDC2 DRC9 SEMA4F MYH7 GSTA2 TNNT3 SPINK4 SNX31 GSTA1 ENKUR GRHL1 CLEC12B PM20D1 GLB1L3 NDNF

Experiment: FOXA2 KO MOUSE GSE19204 CREEDSID GENE 2166 DOWN
